CPC009 VCAP 24H-BRD-K55127335-10.0
Homo sapiens, Enrichr library LINCS L1000 Chem Pert

Set type: genes differentially expressed after treatment with a drug or compound
Resource: https://clue.io/

Up-regulated or higher (38):
- ACAA2 (acetyl-CoA acyltransferase 2)
- ANKRD2 (ankyrin repeat domain 2)
- ANXA11 (annexin A11)
- ATP5MJ (ATP synthase membrane subunit j)
- BET1 (Bet1 golgi vesicular membrane trafficking protein)
- BFSP2 (beaded filament structural protein 2)
- BOP1 (BOP1 ribosomal biogenesis factor)
- CACNA1I (calcium voltage-gated channel subunit alpha1 I)
- CACNG5 (calcium voltage-gated channel auxiliary subunit gamma 5)
- CD84 (CD84 molecule)
- CENPA (centromere protein A)
- CHD5 (chromodomain helicase DNA binding protein 5)
- CHIC2 (cysteine rich hydrophobic domain 2)
- CIC (capicua transcriptional repressor)
- DAXX (death domain associated protein)
- DYNLT1 (dynein light chain Tctex-type 1)
- EFCAB11 (EF-hand calcium binding domain 11)
- EPAS1 (endothelial PAS domain protein 1)
- GUCA2B (guanylate cyclase activator 2B)
- HNRNPH2 (heterogeneous nuclear ribonucleoprotein H2)
- HROB (homologous recombination factor with OB-fold)
- IDUA (alpha-L-iduronidase)
- JPT2 (Jupiter microtubule associated homolog 2)
- KIF15 (kinesin family member 15)
- LDLRAP1 (low density lipoprotein receptor adaptor protein 1)
- NALF2 (NALCN channel auxiliary factor 2)
- NRTN (neurturin)
- OXCT1 (3-oxoacid CoA-transferase 1)
- PPP1R14B (protein phosphatase 1 regulatory inhibitor subunit 14B)
- PSME2 (proteasome activator subunit 2)
- RAI14 (retinoic acid induced 14)
- RPN1 (ribophorin I)
- SGF29 (SAGA complex associated factor 29)
- STAT5B (signal transducer and activator of transcription 5B)
- TGFB3 (transforming growth factor beta 3)
- WSB1 (WD repeat and SOCS box containing 1)
- ZNF787 (zinc finger protein 787)
- ZNHIT3 (zinc finger HIT-type containing 3)

Down-regulated or lower (25):
- ABCC3 (ATP binding cassette subfamily C member 3)
- ACKR4 (atypical chemokine receptor 4)
- APBB2 (amyloid beta precursor protein binding family B member 2)
- ASB4 (ankyrin repeat and SOCS box containing 4)
- ATP6V1E1 (ATPase H+ transporting V1 subunit E1)
- ATXN10 (ataxin 10)
- CASKIN2 (CASK interacting protein 2)
- CD81 (CD81 molecule)
- CLN3 (CLN3 lysosomal/endosomal transmembrane protein, battenin)
- CYLD (CYLD lysine 63 deubiquitinase)
- DSP (desmoplakin)
- ELK4 (ETS transcription factor ELK4)
- ESR1 (estrogen receptor 1)
- GATA3 (GATA binding protein 3)
- GJB5 (gap junction protein beta 5)
- GULP1 (GULP PTB domain containing engulfment adaptor 1)
- HEMK1 (HemK methyltransferase 1, mitochondrial release factors N(5)-glutamine)
- IGFBP1 (insulin like growth factor binding protein 1)
- ITSN1 (intersectin 1)
- KRT31 (keratin 31)
- MYO1F (myosin IF)
- PMS2P5 (PMS1 homolog 2, mismatch repair system component pseudogene 5)
- PRR5 (proline rich 5)
- SMNDC1 (survival motor neuron domain containing 1)
- TMCO1 (transmembrane and coiled-coil domains 1)
